Gene list: CPC009 PC3 6H-BRD-K26304855-10.0
Species: Homo sapiens
Database: Enrichr library LINCS L1000 Chem Pert
Set type: genes differentially expressed after treatment with a drug or compound
Resource: https://clue.io/

Up-regulated or higher (22):
AGER, AOX1, CD55, COX7C, DOCK6, EID1, FGF14, GPRASP3, ITGB4, NOS2, NOTCH2, NR0B1, NR3C1, NR3C2, NR4A3, PHC1, RADX, SRCAP, TGFB2, TM4SF1, TRPM3, ZNF512B

Down-regulated or lower (50):
ASIC2 PSPH ABCF1 SMNDC1 EML3 JMJD6 CYP27B1 AURKA DNAJA3 CYLD RECK DAXX RAB3GAP1 ASB1 HEG1 PPIL2 PTK2B BTG3 SLC38A6 FTCD TMCO1 SH3BP5 COPS7A PAXBP1 GYS1
SSTR3 HROB ANGPTL2 CASP3 CTRL MAP2K5 NNT RNASEH2A ANXA5 NUS1P3 AQP1 FLAD1 SPAG7 ANXA4 KIF14 NPRL2 PLP1 FAM149A KLHL21 FOXC2 EED STAT5B ARHGAP25 ZNF586 DMAC2L
